# BRD-K62300190_-666_A375_6.0_h_10.0_um

Organism: Homo sapiens
Source: Harmonizome dataset LINCS L1000 CMAP Signatures of Differentially Expressed Genes for Small Molecules
Set type: small molecule perturbation
Association: gene-small molecule associations by differential expression of gene following small molecule perturbation
Measurement: gene expression by L1000 assay

Increased expression (29):
- 1060P11.3
- ARHGEF2 (Rho/Rac guanine nucleotide exchange factor 2)
- ASPN (asporin)
- ASS1 (argininosuccinate synthase 1)
- BHLHE41 (basic helix-loop-helix family member e41)
- CD55 (CD55 molecule (Cromer blood group))
- COL1A1 (collagen type I alpha 1 chain)
- CP (ceruloplasmin)
- CRIP1 (cysteine rich protein 1)
- CXCL12 (C-X-C motif chemokine ligand 12)
- CXCL8 (C-X-C motif chemokine ligand 8)
- GRN (granulin precursor)
- H2AC6 (H2A clustered histone 6)
- HMOX1 (heme oxygenase 1)
- IGF1R (insulin like growth factor 1 receptor)
- KRT19 (keratin 19)
- LOC100272216
- LOC100505650
- MAPT (microtubule associated protein tau)
- MUC5B (mucin 5B, oligomeric mucus/gel-forming)
- MXI1 (MAX interactor 1, dimerization protein)
- PLAU (plasminogen activator, urokinase)
- RB1CC1 (RB1 inducible coiled-coil 1)
- SELENOP (selenoprotein P)
- SFRP4 (secreted frizzled related protein 4)
- SQSTM1 (sequestosome 1)
- THBS2 (thrombospondin 2)
- TNS3 (tensin 3)
- TXNIP (thioredoxin interacting protein)

Decreased expression (11):
MMP7, GBP1, LTF, TRAPPC3, DKK1, GRWD1, KRT6B, HSPB8, KRT81, CAV2, CCDC86
